Organism: Homo sapiens
Source: Harmonizome dataset PerturbAtlas Signatures of Differentially Expressed Genes for Gene Perturbations
Set type: gene perturbation
Association: gene-gene perturbation associations by differential expression of gene A following perturbation of gene B
Measurement: gene expression by RNA-seq

Increased expression (1):
- PPP2R3B (protein phosphatase 2 regulatory subunit B''beta)

Gene list: Perturb_12643_OE_PPP2R3B_SRP248456
OE perturbation targeting PPP2R3B in melanoma cell SKMEL2 cell line (Study accession: SRP248456) (PerturbAtlas)
